Organism: Homo sapiens
Source: Harmonizome dataset Tahoe Therapeutics Tahoe 100M Perturbation Atlas
Set type: drug perturbation
Association: gene-drug perturbation associations by differential expression of gene following drug perturbation
Measurement: gene expression by RNA-seq

Increased expression (100):
- SLC12A2 (solute carrier family 12 member 2)
- PTMA (prothymosin alpha)
- DSPP (dentin sialophosphoprotein)
- FTH1 (ferritin heavy chain 1)
- ITGA6 (integrin subunit alpha 6)
- PABPC1 (poly(A) binding protein cytoplasmic 1)
- EEF2 (eukaryotic translation elongation factor 2)
- HSP90AB1 (heat shock protein 90 alpha family class B member 1)
- MUC13 (mucin 13, cell surface associated)
- ENO1 (enolase 1)
- ITPR2 (inositol 1,4,5-trisphosphate receptor type 2)
- P4HA1 (prolyl 4-hydroxylase subunit alpha 1)
- GPHN (gephyrin)
- SPTBN1 (spectrin beta, non-erythrocytic 1)
- PTEN (phosphatase and tensin homolog)
- AHNAK (AHNAK nucleoprotein)
- CALR (calreticulin)
- TRIM2 (tripartite motif containing 2)
- FOXP1 (forkhead box P1)
- PELI1 (pellino E3 ubiquitin protein ligase 1)
- NPM1 (nucleophosmin 1)
- SHROOM3 (shroom family member 3)
- EREG (epiregulin)
- PIGR (polymeric immunoglobulin receptor)
- LDHA (lactate dehydrogenase A)
- EZR (ezrin)
- LGR4 (leucine rich repeat containing G protein-coupled receptor 4)
- PCBP2 (poly(rC) binding protein 2)
- NEBL (nebulette)
- EPCAM (epithelial cell adhesion molecule)
- RPL3 (ribosomal protein L3)
- HNRNPA1 (heterogeneous nuclear ribonucleoprotein A1)
- CACNB2 (calcium voltage-gated channel auxiliary subunit beta 2)
- FOS (Fos proto-oncogene, AP-1 transcription factor subunit)
- ADD3 (adducin 3)
- GFPT1 (glutamine--fructose-6-phosphate transaminase 1)
- AGAP1 (ArfGAP with GTPase domain, ankyrin repeat and PH domain 1)
- MLEC (malectin)
- PDZD8 (PDZ domain containing 8)
- VEGFA (vascular endothelial growth factor A)
- GOLGA4 (golgin A4)
- TPD52 (tumor protein D52)
- EPHB2 (EPH receptor B2)
- ETS2 (ETS proto-oncogene 2, transcription factor)
- CDC42BPA (CDC42 binding protein kinase alpha)
- EIF4B (eukaryotic translation initiation factor 4B)
- LOC102724023 (glutamine amidotransferase class 1 domain containing 3B)
- PDIA4 (protein disulfide isomerase family A member 4)
- FAM13A (family with sequence similarity 13 member A)
- ABLIM1 (actin binding LIM protein 1)
- DNAJC5 (DnaJ heat shock protein family (Hsp40) member C5)
- MUC6 (mucin 6, oligomeric mucus/gel-forming (gene/pseudogene))
- ANK3 (ankyrin 3)
- MDM2 (MDM2 proto-oncogene)
- MECOM (MDS1 and EVI1 complex locus)
- MACC1 (MET transcriptional regulator MACC1)
- ATP1B1 (ATPase Na+/K+ transporting subunit beta 1)
- RHPN2 (rhophilin Rho GTPase binding protein 2)
- LGALS3 (galectin 3)
- BNIP3 (BCL2 interacting protein 3)
- CANX (calnexin)
- AFF1 (ALF transcription elongation factor 1)
- PARD3B (par-3 family cell polarity regulator beta)
- FNBP1L (formin binding protein 1 like)
- ARHGAP32 (Rho GTPase activating protein 32)
- PIP5K1B (phosphatidylinositol-4-phosphate 5-kinase type 1 beta)
- CSDE1 (cold shock domain containing E1)
- APP (amyloid beta precursor protein)
- NALF1 (NALCN channel auxiliary factor 1)
- ZNRF3 (zinc and ring finger 3)
- GOLGB1 (golgin B1)
- MBNL2 (muscleblind like splicing regulator 2)
- DNM2 (dynamin 2)
- MYO10 (myosin X)
- PCM1 (pericentriolar material 1)
- ARID5B (AT-rich interaction domain 5B)
- MYH9 (myosin heavy chain 9)
- TXNIP (thioredoxin interacting protein)
- CLCN3 (Cl-/H+ antiporter 3)
- TPM3 (tropomyosin 3)
- NRXN3 (neurexin 3)
- PTBP3 (polypyrimidine tract binding protein 3)
- JUN (Jun proto-oncogene, AP-1 transcription factor subunit)
- TTC3 (tetratricopeptide repeat domain 3)
- CTNNB1 (catenin beta 1)
- RPS6KA5 (ribosomal protein S6 kinase A5)
- PRELID2 (PRELI domain containing 2)
- DENND4C (DENN domain containing 4C)
- KMT2C (lysine methyltransferase 2C)
- CASZ1 (castor zinc finger 1)
- HSPA9 (heat shock protein family A (Hsp70) member 9)
- TBL1XR1 (TBL1X/Y related 1)
- DSCAM (DS cell adhesion molecule)
- PSAT1 (phosphoserine aminotransferase 1)
- LRBA (LPS responsive beige-like anchor protein)
- TBC1D5 (TBC1 domain family member 5)
- CASK (calcium/calmodulin dependent serine protein kinase)
- N4BP2L2 (NEDD4 binding protein 2 like 2)
- ZFP36L2 (ZFP36 like 2 zinc finger CCCH-type)
- MYO1E (myosin IE)

Decreased expression (100):
GAPDH, ONECUT3, ANTXR2, TMSB10, TNS4, HSP90AA1, TPT1, GREB1L, H1-0, ANXA2, NDRG1, ASPH, ITGA2, CEMIP, FLNB, CD55, DCBLD2, S100A10, RPS6, IER3, PITPNC1, TPM4, RPL35A, SERPINB1, GPRC5A,
KRT18, CADPS, SLC7A11, FERMT1, RPLP1, SLC35F3, RPL38, GMDS, FTL, HMGB1, RPS19, PSD3, RPL34, CYP3A5, NPSR1, RPS8, S100P, RPL36, EGFR, RPLP2, LAMA4, GRIN2B, VCL, RPS29, LRCH1,
ST3GAL1, CEACAM5, USP53, SERPINE2, CCND1, PHLDA1, MT2A, RPS24, SLC38A2, RPL12, MACF1, HMGA1, AGR2, MAML2, F3, RPL28, PHLDB2, RPS23, SEMA4B, RPL9, CDCP1, ERRFI1, RPS25, BTG1, ITGB4,
HSPA5, ERO1A, FOSL1, RPL32, ITPRID2, FOXO1, TOP1, RPL31, NT5E, GBE1, EFNB2, TNFAIP8, TUBB4B, SLCO1B3-SLCO1B7, KRT19, RPS16, BACE2, RAP1B, LAMC2, RPL37A, RPS27, TEAD1, RPS11, SLC5A3, VIM

Gene set: Binimetinib_LS 180
Binimetinib perturbation in LS 180 cell line (Tahoe Therapeutics)
